Artemether_NCI-H1792
Homo sapiens, Harmonizome dataset Tahoe Therapeutics Tahoe 100M Perturbation Atlas

Artemether perturbation in NCI-H1792 cell line (Tahoe Therapeutics)

Set type: drug perturbation
Association: gene-drug perturbation associations by differential expression of gene following drug perturbation
Measurement: gene expression by RNA-seq

Increased expression (100):
- HSP90B1 (heat shock protein 90 beta family member 1)
- GOLGA4 (golgin A4)
- AKAP12 (A-kinase anchoring protein 12)
- SOD2 (superoxide dismutase 2)
- NAV2 (neuron navigator 2)
- PRELID2 (PRELI domain containing 2)
- SDK1 (sidekick cell adhesion molecule 1)
- RBMS3 (RNA binding motif single stranded interacting protein 3)
- CANX (calnexin)
- TRIO (trio Rho guanine nucleotide exchange factor)
- FAM13A (family with sequence similarity 13 member A)
- EFNA5 (ephrin A5)
- FAM107B (family with sequence similarity 107 member B)
- UBR5 (ubiquitin protein ligase E3 component n-recognin 5)
- SEC31A (SEC31 homolog A, COPII component)
- KDM2A (lysine demethylase 2A)
- SMAD3 (SMAD family member 3)
- USP34 (ubiquitin specific peptidase 34)
- KCNMA1 (potassium calcium-activated channel subfamily M alpha 1)
- NAMPT (nicotinamide phosphoribosyltransferase)
- NEDD4L (NEDD4 like E3 ubiquitin protein ligase)
- CTNND1 (catenin delta 1)
- RBM39 (RNA binding motif protein 39)
- OGA (O-GlcNAcase)
- DLG1 (discs large MAGUK scaffold protein 1)
- NGLY1 (N-glycanase 1)
- HIVEP2 (HIVEP zinc finger 2)
- FAM20C (FAM20C golgi associated secretory pathway kinase)
- COG5 (component of oligomeric golgi complex 5)
- MYOF (myoferlin)
- MYH9 (myosin heavy chain 9)
- TMTC2 (transmembrane O-mannosyltransferase targeting cadherins 2)
- GPC6 (glypican 6)
- RUNX1 (RUNX family transcription factor 1)
- ADD3 (adducin 3)
- PJA2 (praja ring finger ubiquitin ligase 2)
- PLOD2 (procollagen-lysine,2-oxoglutarate 5-dioxygenase 2)
- RERE (arginine-glutamic acid dipeptide repeats)
- ITCH (itchy E3 ubiquitin protein ligase)
- ELL2 (elongation factor for RNA polymerase II 2)
- FBXL13 (F-box and leucine rich repeat protein 13)
- PPFIBP1 (PPFIB scaffold protein 1)
- GFPT1 (glutamine--fructose-6-phosphate transaminase 1)
- DSCAM (DS cell adhesion molecule)
- TTC3 (tetratricopeptide repeat domain 3)
- LIMCH1 (LIM and calponin homology domains 1)
- GPRC5A (G protein-coupled receptor class C group 5 member A)
- DYNC1H1 (dynein cytoplasmic 1 heavy chain 1)
- EIF1 (eukaryotic translation initiation factor 1)
- DOCK5 (dedicator of cytokinesis 5)
- COPB1 (coat protein complex I subunit beta 1)
- ABTB2 (ankyrin repeat and BTB domain containing 2)
- LAMC1 (laminin subunit gamma 1)
- LOX (lysyl oxidase)
- KMT2C (lysine methyltransferase 2C)
- KDM3A (lysine demethylase 3A)
- BIRC6 (baculoviral IAP repeat containing 6)
- MINDY2 (MINDY lysine 48 deubiquitinase 2)
- PABPC1 (poly(A) binding protein cytoplasmic 1)
- FHIP1A (FHF complex subunit HOOK interacting protein 1A)
- CALU (calumenin)
- PDK3 (pyruvate dehydrogenase kinase 3)
- HSP90AB1 (heat shock protein 90 alpha family class B member 1)
- UBA6 (ubiquitin like modifier activating enzyme 6)
- APP (amyloid beta precursor protein)
- ESYT2 (extended synaptotagmin 2)
- CLTC (clathrin heavy chain)
- ZNF638 (zinc finger protein 638)
- ENO1 (enolase 1)
- SRP54 (signal recognition particle 54)
- LRRC49 (leucine rich repeat containing 49)
- TAS2R14 (taste 2 receptor member 14)
- TBC1D8 (TBC1 domain family member 8)
- PCBP2 (poly(rC) binding protein 2)
- CD109 (CD109 molecule)
- EEF1A1 (eukaryotic translation elongation factor 1 alpha 1)
- NBAS (NBAS subunit of NRZ tethering complex)
- HSPA5 (heat shock protein family A (Hsp70) member 5)
- RAB8B (RAB8B, member RAS oncogene family)
- MON2 (MON2 regulator of endosome-to-Golgi trafficking)
- SCFD1 (sec1 family domain containing 1)
- RARB (retinoic acid receptor beta)
- BACE2 (beta-secretase 2)
- SEC23A (SEC23 homolog A, COPII component)
- LRRFIP1 (LRR binding FLII interacting protein 1)
- COPA (coat protein complex I subunit alpha)
- SUCO (SUN domain containing ossification factor)
- P4HA1 (prolyl 4-hydroxylase subunit alpha 1)
- KANSL1 (KAT8 regulatory NSL complex subunit 1)
- FNDC3B (fibronectin type III domain containing 3B)
- ALCAM (activated leukocyte cell adhesion molecule)
- CA12 (carbonic anhydrase 12)
- ARHGAP32 (Rho GTPase activating protein 32)
- UBR4 (ubiquitin protein ligase E3 component n-recognin 4)
- ARF4 (ARF GTPase 4)
- FLNB (filamin B)
- TP53BP1 (tumor protein p53 binding protein 1)
- JMJD1C (jumonji domain containing 1C)
- AP3B1 (adaptor related protein complex 3 subunit beta 1)
- RB1CC1 (RB1 inducible coiled-coil 1)

Decreased expression (100):
TMSB10, GLCCI1, DPYD, NRG1, FTL, PDE4D, CD55, SERPINE2, FN1, GAPDH, HMGA2, S100A6, PTPN12, TIMP1, RPLP1, EGR1, PITPNC1, RAB27B, PHLDA1, RPS19, NTN4, SEMA3A, CLMP, TFPI2, NRP1,
HMGA1, OSMR, MT2A, MARCKS, CSGALNACT1, FTH1, VRK2, IFI44L, RPS21, PKM, ZNF804A, IGFBP3, TRPS1, STXBP5, POTEF, EDIL3, RPL34, HEG1, B2M, CDH13, PNRC1, WLS, SNX9, RASSF8, TIMP3,
ANK3, RPL36, IFI6, MYADM, GLIS3, ANTXR2, IL1B, CAMK1D, SIPA1L1, KYNU, TTC28, MX2, MSRB3, NHS, WSB1, LOC102724023, PTPRK, MECOM, S100A9, LRMDA, DCN, GRIK5, ANTXR1, PID1, CXCL8,
DCLK2, ABCA6, HSP90AA1, POLD4, ADAMTS6, PRSS23, SVIL, PAPPA, RPS12, CYP1B1, SOX4, PRRX1, ANXA10, RPLP2, CACNA2D1, PTGIS, NAV3, RALA, PMEPA1, RPL23, ITGBL1, IFITM3, TPT1, PFN1, IGF2BP2
